Gene list: Isoprenaline-15 mg/kg in Saline-Rat-Liver-3d
Species: Rattus norvegicus
Database: Enrichr library DrugMatrix
Set type: genes differentially expressed in rat or human cells and tissues after a compound
Resource: https://ntp.niehs.nih.gov/drugmatrix/

Up-regulated or higher (332):
P4hb Krcc1 Slc27a2 Uqcrc2 Sdhd Acly Cyp3a23-3a1 Ethe1 Dnajc15 Reep6 Cdc50a Zfp260 Gadd45a Urod Rad23b Pgk1 Ndufb7 Gstm1 Gsta3 Slc25a10 Eif2s2 Yars1 Rack1 Slc34a2 Hnrnpm Sod1
Erlin1 C1h11orf58 Stap2 Mpst Tmed2 Tmbim6 Tm4sf4 Rsl1d1 Dstn Rps6 Dusp11 Fasn Irak1 Gnmt Psmb2 Abcb11 Rpl32 Cdkn1a Ptcd3 Tsku Pdcd2 Ndufs7 Popdc2 Cept1 Ldha
Araf Ndufv2 Derl1 Nit2 Khk Nrep Psmc2 Rps17 Plrg1 Tsc22d1 Pdia3 Ppa1 Pon1 Hsd17b6 Timm23 Gclc Psma2 Ndufa3 Rps10 Apoc1 Shb S100a16 Dgat2 Tmed7 Cebpa
Nifk Gbe1 Esd Mst1 Tob2 Adipor2 Txndc12 Cbr4 Tat Ube2v2 Tfam Hebp1 Sccpdh Hsd17b10 Orm1 Atp5po Slc38a2 Psma5 Cpb2 Rps15 Fyttd1 Rraga Prdx1 Rbm39 Snrnp25
Rps20 Chpt1 Apoa1 Gjb1 Acads Rnf139 Stard10 Zc3h15-ps3 Fh Hspa8 Cideb Tprg1l Ndel1 Cyp2e1 Cd302 Agt Rpsa Dcxr Pmvk Rps19 Xpo7 Acta2 Il1rap Mtarc2 Ldhal1
Cct2 C17h6orf62-ps1 Ube2g2 Pacc1 Tgm2 Csrp1 Ifrd1 Rbm8a Atp5mc3 Uba2 Ahcy Apoe Tspan12 G0s2 Serbp1 Nubp1 C4bpb Vps25 Tspan31 Insig2 Psme1 Decr1 Ltap1 Btf3 Sult1e1
Acy1 Selenbp1 Vtn Lrpprc Immt Fbxw5 Psmb7 Serpina10 SULT1C1 Fahd2a Atp5mf Stt3b Atp5mc2 Bkgd A2m Crat Hrg Btg2 Ugp2 Psmd6 Uqcrh Psma6 Timm10 Nit1 Ets2
Rpl23 Abhd17c Tst Cth Cmbl Ttc13 Rab38 Kctd6 Mrps30 Ctnnbl1 Manf Tmem50a Acsl1 Myh9 Tent2 Tpt1 Acsm2 Mdh2 Mrps23 Suclg1 Zfp638 Dusp3 Acox1 Chchd3 C1qa
Rpl10a Selenop Ankrd13c Tcp1 Dnajc3 Jun Eef1b2 Hspe1 Comt Nr1h4 Pdia4 Wfdc2 Kmo Rrp7a Vdac3 Clpx Fgf9 Hspb8 Ephx1 Tmub1 Tmem97 Gchfr RGD1565889 Use1 Gsta2
Fcgrt Exosc4 Nsdhl Fos Sub1 Chka Mcrip2 Ndufb8 Upb1 C18h18orf32 Samm50 Ntmt1 Cisd1 Dars1 Itpa Mrpl17 Adh1c Ndufa5 Apcs Psmc1 Yipf5 Chdh Nsun2 Sar1b Id2
Ehd1 Cyp4f6 Ftcd Rps3a Stac3 Sqor Enpp1 Mrps33 Papolb Nme2 Cd14 Tfrc Coq3 Psmb3 Rbis C2 Sdhb Akr1c14 Uqcc2 Gck Mrps7 Bckdhb Nudt4 Gda Asgr1
Cyp3a18 Atp5pb Cops4 Fah Hspa5 Nfe2l2 Serpina3c Bag3 Crot Depp1 Pitpnb C1qbp As3mt Mgst1 Atf3 Tmem11 Pnrc1 Enc1 Tsc22d3 Pcbp1 Klf6 Lep Paics Pfdn5 Lactb2
Phb2 Herpud1 Tmem14c Cpped1 Retsat Rab5if Parp16 C5h1orf210 Pttg1ip C5l1 Polg2 Pcca Hikeshi Cdv3l1 Psmb4 RGD1565157 Tmed9 Rida Urah Fmo5 Eif5 Ppp1r3c Rbp1 Slc22a18 Agpat2
Ca5a Nr1h3 Mbl1 Eci3 Churc1 Cfi

Down-regulated or lower (268):
Tmed10, Mpc1, Pnp, Emc3, Fkbp11, Cxxc5, Id3, Os9, Echs1, Nipsnap3a, Nme1, Icam1, Cdc5l, Furin, Acss2, Stmn1, Adi1, Map2k5, Ube2f, Akt1, Txn1, Anapc11, Abhd14b, Lrpap1, Gmppa,
Msmo1, Itih4, Gnb1, Asic3, Ddc, Acaa2, Napa, Creg1, Tmem205, Psmd4, Rpl6, Prdx4, C9, Tmpo, Pgam1, Mvd, Proc, Marchf6, Gucy1b2, Asgr2, HSD3B, Capn15, Tacr1, Akr7a3, Lipc,
Rdh11, Atp5f1a, Banf1, Rab29, Sert1, Atp6v0b, Cd74, Inhbe, Hao2, Acox2, Cul3, Ccdc126, Clcn1, Psmb10, Aox1, Ctsc, Mrpl43, Hmga2, Fmo1, Cavin3, Serpina3m, Taldo1, Mrpl52, Cd99l2, Apoa5,
Alad, Ndufb5, Selenow, Slc22a7, Psph, Lamp2, Fahd1, Gc, Clp1, C13h1orf115, Acsl4, Fcna, Hacl1, Tars1, Cops9, Isca2, Serp1, Acadm, Bsg, Cyp1a2, Psme2, Wbp2, Vdac2, Aadac, Akr1a1,
Ctdsp1, Faap24, Sc5d, Pemt, Gabarap, Fads1, Tubb4b, Pck1, Mtarc1, Rnf114, Ang, Hp, Sdc2, S100b, Gys2, Pccb, Fabp7, Prph, Acadvl, Hsd17b2, Gch1, Pfkfb1, Mat1a, Alb, Nfib,
Ccl6, Copb2, Kdelr1, Slc19a2, Ndufb11, Cpt1a, Dnase1l3, Polr2i, Sparc, Pts, Cpq, Cyb5a, Cxcl12, Scp2, Abhd2, Dexi, Ibsp, Atp5f1d, Mapk6, Dpys, Slco2b1, Nlgn2, Scn4a, Hibadh, Arf4,
Slc40a1, Pklr, Cox7b, Lsr, C1qc, Dnajc9, Pgrmc1, Sult1a1, Pabir1, Bach1, LOC679725, Cstb, F10, Serping1, Avpr1a, Copz1, Glod5, Rpl39, Cpn1, Mgat3, Nptxr, UGT1A6, Ces1c, Rpl29, Tnfsf12,
Slco1a1, Zfp36l1, Aadat, Lamtor2, Ppdpf, Atp5mc1, Cdh1, Chst10, Smim14, Rnf10, Ctsf, Perp, Slc38a3, Fads2, Wbp1l, Slc10a1, RT1-Da, Gk, Sypl1, Hadh, Hpn, Htra1, Rnf5, Bnip3l, Rai14,
Cd1d1, Aldh6a1, Fetub, Dab2ip, Hmgcs1, Osgin1, Hacd2, Mrpl41, Gemin6, Kcna2, Ypel3, Fabp1, Pc, Cp, Ugt2b15, Smpd1, Pxmp2, Adora3, C3, Lrp1, Smad5, Cyp2c22, Slpi, Cyp2c11, Ubl4a,
Stmp1, Sult2a1, RGD1561181, Cyp51, Mgat4b, Hsd3b7, Cdo1, Klkb1, Cope, Dio1, Pkig, Fkbp1a, Grhpr, Enpp2, Tmem176a, Tram1, Amacr, Dapk1, Higd2a, Fbxo9, Lhpp, Slc37a4, Bri3, Rps11, Sephs2,
Serpind1, Prkd3, Vkorc1, Rnasek, Amfr, Rarres2, Col18a1, Hhex, Rcl1, Mrfap1, Cib1, Ghdc, Ppp4r3a, Spcs3, Apoa2, Clybl, Tmem256, Pigr
